# RGS5

Organism: Homo sapiens
Source: Harmonizome dataset LINCS L1000 CMAP CRISPR Knockout Consensus Signatures
Set type: gene perturbation
Association: gene-gene associations by differential expression of gene A following perturbation of gene B
Measurement: gene expression by L1000 assay

regulator of G-protein signaling 5. This gene encodes a member of the regulators of G protein signaling (RGS) family. The RGS proteins are signal transduction molecules which are involved in the regulation of heterotrimeric G proteins by acting as GTPase activators. This gene is a hypoxia-inducible factor-1 dependent, hypoxia-induced gene which is involved in the induction of endothelial apoptosis. This gene is also one of three genes on chromosome 1q contributing to elevated blood pressure. Alternatively spliced transcript variants have been identified. [provided by RefSeq, Dec 2011] (NCBI Entrez Gene Database, 8490)

Increased expression (250):
CXCL14, ACKR3, PGAM1, ISG15, FABP1, CEBPA, IFIT1, PCK1, RGS5, ADGRG2, OLFM1, DNMT3A, GCH1, HERC5, CHEK2, CLU, COMP, CGA, BST2, PDGFD, CPS1, SNX11, CBX1, ENPP1, PTK2,
BHMT2, PDZK1, NEFH, L1CAM, IFI44L, RET, CPE, CALD1, GPC3, RARRES2, ELN, CRIP2, UBE2G2, TENT5A, SULT1A1, POGLUT2, NQO2, ASS1, SERPINC1, TMT1A, IFI44, SCGB2A2, TIMP3, RHOB, REEP1,
SEPTIN10, OASL, RSAD2, CALCA, PBX3, LOX, TSPAN13, LGALS3BP, CYP26B1, BMP2, CDKN1C, EDNRB, LPCAT1, ACD, L1TD1, AMDHD2, CPT1A, SLC39A14, HPD, BHMT, AGT, KCNK3, KIF14, FZD5, CARHSP1,
SULT2A1, COL11A1, CRK, OAS3, IFIT3, APOC3, C4BPB, DCPH1, MX1, RNASEH2A, SULT1A2, JAM3, PTTG1IP, HIP1, DHFR, FABP4, APOA1, ACAT2, CDA, HILPDA, SLIT2, NAT1, CXCR4, MFAP2, RBPMS,
FBLN2, CD93, PRDX2, MFAP4, NSG1, IFRD2, QPRT, AURKB, ITSN1, MCAM, SNHG14, POLG2, INSM1, STK10, POP5, ACTN4, GPX3, SPAG5, HPR, F2R, IFI6, LIMCH1, BCHE, TTR, VPS28,
SOWAHC, MMP2, ADIRF, HSPB8, PAH, GAS2, TMEM14A, VCAM1, PGF, CYFIP2, XAF1, PDE3B, CRIP1, MX2, TERF1, NECTIN3, COL14A1, ACAA2, ARHGEF10, KHK, PFKL, PDGFRL, TSPAN12, H3-3B, EIF4EBP1,
RASIP1, SCD, CDIPT, ADH1B, HOOK2, IL11RA, ABCB4, MATN2, FGFR1, CHD9, DKK2, UPB1, SCAF11, PEX2, HAUS7, OAS1, CALCB, ADCY9, GOLGA8H, PCYOX1, CBS, BGN, PLS3, SERPIND1, EGLN3,
RMND1, NINJ2, ANKS1A, PTH2R, PLVAP, NPY1R, LY6E, TMSB15A, GRK5, ASF1B, UGT2B17, RIGI, SCRIB, IRF7, ST3GAL1, DNASE1L3, RBM34, PSAT1, LIMA1, PGS1, DIO1, ABAT, DOK4, TAGLN, MTTP,
CTH, SHMT1, GBP1, NREP, LANCL1, SLC22A1, LMO2, CDCA4, POLR3G, PIMREG, ITPRID2, MTUS1, ZC3HAV1, MTA1, PLPP1, MRPS30, RETREG1, DENND5A, IVD, TRIM5, IMPA2, NR1I2, MAN2A1, HACL2, RGN,
CDR2, GALT, CDH2, U2AF1, AOPEP, FERMT2, AKT1, NEFM, NID1, GSTA1, ABHD6, ANGPTL2, AGXT, SCGN, GYG2, SLC27A2, ETS2, EPB41L3, BDH2, LAGE3, RGS16, NHS, MAPT, PLK1, THY1

Decreased expression (248):
LTF, LCN2, TACSTD2, CHI3L1, GABRP, S100A8, MMP7, CSTA, CYP1B1, ALOX5, GPNMB, MSMB, ANXA1, RARRES1, TM9SF3, KRT7, S100A9, ARPP19, FXYD3, CXCL8, PRAME, TMEM158, KRT19, KRT5, NIBAN1,
TFPI2, IPO13, GLOD4, IKBKE, TCN1, APOD, EREG, MMP9, S100P, CLDN8, ENC1, JAG1, GJA1, CCL18, MAGEA3, RGCC, ANO10, TSPYL5, TGM2, MYBPC1, SNCA, GNAS, FAM171A1, QPCT, CTSH,
SMURF2, MLF1, AREG, SAT1, MAOA, NEBL, DRC9, PITX3, CSRP3, CA12, GYPC, MLPH, ALDH1A1, MME, KRT15, NAV3, TMC5, ACP3, BAMBI, PRG2, RUBCNL, FTH1, ADAMDEC1, PDGFC, KPNA4,
RNASE1, WFDC2, CYBB, GRB7, CD38, SERPINB2, SOD2, H1-0, HMGA1, CNTN1, MMP8, HLA-DQA1, DLK1, PERP, ELF5, ALOX15B, PTK2B, ITGAM, CMPK1, CLDN10, CD59, EHF, JCHAIN, INAVA, MYO5A,
TNNT1, IL1R1, TUBB2A, MS4A3, SFRP1, ABI1, ASNS, HBD, GADD45A, PSME4, MUC5B, FN1, BCL2A1, PLAUR, ST14, ALCAM, MBOAT2, CCL20, NAMPT, MB, NUPR1, POU2AF1, EFHC2, COCH, CEACAM8,
LGALS3, TRPS1, MICAL2, GALNT3, PLTP, DEFB1, CA8, OLFM4, PLPP2, ADAM9, NELL1, RAB13, MEIS2, TENT5C, GALNT7, CHIT1, ATP2B1, PDP1, PPM1H, CLDN7, BASP1, S100A11, KLK10, RND3, C1orf54,
CHPT1, FGF13, SERPINB7, CPA3, PPP1R15A, DEPTOR, RAD23B, SLPI, MYB, BPIFA1, TPD52L1, G6PD, PPP3CA, ALDH3A1, BIK, TARP, GOLT1B, TMEM231, DDX11, CYP4B1, FOSL2, PLBD1, RELN, GALC, ZC3H12A,
CHI3L2, PADI2, PNMA8A, HIRA, CRYM, MARCHF6, PCDH9, BLVRB, ARL4A, TSC22D1, NUP58, RIPK2, ANXA11, KRT23, NME5, COMT, IQCK, AK5, S100A14, SVIL, MAPK1, AHSP, TSPAN1, APOC1, LYN,
TSPOAP1, CSF2RB, CD163, KRT14, EDEM3, MDK, TIMP1, PLAAT4, CTSD, PLA2G7, TLE4, ARMCX1, NKX3-1, REXO2, PDLIM4, ZBTB18, NOTCH2, DNAJC7, AKT3, VTCN1, TRIM29, CLEC5A, AQP4, DKK1, SRGN,
SCGB1A1, CAPN1, PIK3CA, PSMD3, NQO1, CPSF4, TPSAB1, WIF1, SMARCD3, ACP5, TGFA, PRPF18, MCTP1, MED22, LRRC23, SEMA3C, PREPL, SLC4A1, DUSP10, SLC44A4, SMG7, LDB3, KLHL24

Link: https://ncbi.nlm.nih.gov/gene/8490
